CPC006 WSUDLCL2 6H-bi 2536-10.0
Homo sapiens, Enrichr library LINCS L1000 Chem Pert

Set type: genes differentially expressed after treatment with a drug or compound
Resource: https://clue.io/

Up-regulated or higher (88):
ABCB4, ABI2, ABR, ADRB3, ADSL, AFF1, AHCYL2, ALOX5AP, AP1S1, APBB2, API5, APOC1, ARSD, ATF5, ATP6V0E1, AVP, BAP1, BBS10, BCKDHB, BIRC2, BMP15, BMP3, BPIFA1, CACNA1I, CARTPT,
CCDC81, CCND2, CD33, CHD5, CMTM6, COL18A1, CPS1, CYP2R1, DAPK1, DLG4, DR1, DUSP4, DYRK2, EI24, EPOR, ESRRA, EZR, GM2A, GORASP2, GTF2H3, IDUA, IGFBP1, IL13RA1, ITIH3, ITPR1,
JMJD7, KCNF1, KCNK1, KLF9, LHFPL6, LSM14A, MAMLD1, MAP2K2, MAP3K4, MAPKBP1, MARS1, MEIS3P1, MFSD1, MTMR1, MTMR7, NBR1, NCR3, NEU2, NOTCH1, NPM1, NPR3, NPRL2, NPRL3, NRF1, PPP3CB,
RAB11FIP2, RAB3GAP2, RAD50, RNF19A, SKP1, SOS2, TASL, TCP11L1, TLCD3A, TLL2, VAPB, WASHC3, ZNF132

Down-regulated or lower (90):
- ACAA1 (acetyl-CoA acyltransferase 1)
- ACKR1 (atypical chemokine receptor 1 (Duffy blood group))
- ACTL7B (actin like 7B)
- ALX3 (ALX homeobox 3)
- APOBR (apolipoprotein B receptor)
- AQP1 (aquaporin 1 (Colton blood group))
- ARHGAP33 (Rho GTPase activating protein 33)
- ARHGAP44 (Rho GTPase activating protein 44)
- ASF1A (anti-silencing function 1A histone chaperone)
- ATP2C1 (ATPase secretory pathway Ca2+ transporting 1)
- B3GNT3 (UDP-GlcNAc:betaGal beta-1,3-N-acetylglucosaminyltransferase 3)
- BMAL1 (basic helix-loop-helix ARNT like 1)
- BMP2K (BMP2 inducible kinase)
- BRF2 (BRF2 general transcription factor IIIB subunit)
- CA4 (carbonic anhydrase 4)
- CCDC15 (coiled-coil domain containing 15)
- CD58 (CD58 molecule)
- CDC27 (cell division cycle 27)
- CLCNKB (chloride voltage-gated channel Kb)
- CLPTM1 (CLPTM1 regulator of GABA type A receptor forward trafficking)
- COBLL1 (cordon-bleu WH2 repeat protein like 1)
- CRB1 (crumbs cell polarity complex component 1)
- CTNND1 (catenin delta 1)
- CYP3A43 (cytochrome P450 family 3 subfamily A member 43)
- CYP4A11 (cytochrome P450 family 4 subfamily A member 11)
- DNAH9 (dynein axonemal heavy chain 9)
- DNAJC15 (DnaJ heat shock protein family (Hsp40) member C15)
- DRAP1 (DR1 associated protein 1)
- DSP (desmoplakin)
- EPB41L2 (erythrocyte membrane protein band 4.1 like 2)
- ESD (esterase D)
- ESR1 (estrogen receptor 1)
- EYA2 (EYA transcriptional coactivator and phosphatase 2)
- FMO2 (flavin containing dimethylaniline monoxygenase 2)
- FOS (Fos proto-oncogene, AP-1 transcription factor subunit)
- FXYD6 (FXYD domain containing ion transport regulator 6)
- GAPDH (glyceraldehyde-3-phosphate dehydrogenase)
- GAR1 (GAR1 ribonucleoprotein)
- GLO1 (glyoxalase I)
- GNG5 (G protein subunit gamma 5)
- HBB (hemoglobin subunit beta)
- HDAC6 (histone deacetylase 6)
- HNRNPA3 (heterogeneous nuclear ribonucleoprotein A3)
- HNRNPA3P1 (heterogeneous nuclear ribonucleoprotein A3 pseudogene 1)
- HOOK1 (hook microtubule tethering protein 1)
- ICA1 (islet cell autoantigen 1)
- ITPK1 (inositol-tetrakisphosphate 1-kinase)
- ITSN1 (intersectin 1)
- JADE2 (jade family PHD finger 2)
- KCNJ5 (potassium inwardly rectifying channel subfamily J member 5)
- KRT84 (keratin 84)
- LPGAT1 (lysophosphatidylglycerol acyltransferase 1)
- MACF1 (microtubule actin crosslinking factor 1)
- MAPKAPK2 (MAPK activated protein kinase 2)
- MTCL1 (microtubule crosslinking factor 1)
- MYO10 (myosin X)
- NET1 (neuroepithelial cell transforming 1)
- NOP56 (NOP56 ribonucleoprotein)
- NQO2 (N-ribosyldihydronicotinamide:quinone dehydrogenase 2)
- NUS1P3 (NUS1 pseudogene 3)
- PCM1 (pericentriolar material 1)
- PIH1D1 (PIH1 domain containing 1)
- PIK3C3 (phosphatidylinositol 3-kinase catalytic subunit type 3)
- PLP1 (proteolipid protein 1)
- PLSCR2 (phospholipid scramblase 2)
- PLSCR4 (phospholipid scramblase 4)
- PPP1R12B (protein phosphatase 1 regulatory subunit 12B)
- PPP1R13L (protein phosphatase 1 regulatory subunit 13 like)
- RBM6 (RNA binding motif protein 6)
- RECK (reversion inducing cysteine rich protein with kazal motifs)
- RIMS2 (regulating synaptic membrane exocytosis 2)
- RPL39L (ribosomal protein L39 like)
- SIKE1 (suppressor of IKBKE 1)
- SLC22A1 (solute carrier family 22 member 1)
- SLC25A46 (solute carrier family 25 member 46)
- SLC29A1 (solute carrier family 29 member 1 (Augustine blood group))
- SMNDC1 (survival motor neuron domain containing 1)
- SPEN (spen family transcriptional repressor)
- SRGN (serglycin)
- SSTR3 (somatostatin receptor 3)
- TACC2 (transforming acidic coiled-coil containing protein 2)
- TMEM242 (transmembrane protein 242)
- TNFRSF9 (TNF receptor superfamily member 9)
- TOX4 (TOX high mobility group box family member 4)
- TRAM2 (translocation associated membrane protein 2)
- TSPAN6 (tetraspanin 6)
- UBE3C (ubiquitin protein ligase E3C)
- VPS72 (vacuolar protein sorting 72 homolog)
- YWHAE (tyrosine 3-monooxygenase/tryptophan 5-monooxygenase activation protein epsilon)
- ZNF473 (zinc finger protein 473)
